CPC018 HT29 6H-u0126-10.0
Homo sapiens, Enrichr library LINCS L1000 Chem Pert

Set type: genes differentially expressed after treatment with a drug or compound
Resource: https://clue.io/

Up-regulated or higher (75):
PTK2B, GNAI2, CLN3, FYN, EBP, CD1B, GPER1, PLCB3, CASKIN2, CLDN18, TFDP1, ANAPC2, DLGAP2, APOOL, ADGRG1, FBRS, CAPN10, BBIP1, HSPH1, PCNX4, ASGR2, EDA, RNH1, CYP1A2, NR2E1,
DPY19L1, ATP6V0E1, DTL, EIF3A, XPNPEP3, ACO2, CD81, TRIM13, PKP3, SYNE2, ATP6AP2, POLG2, BTF3P11, ADSL, ZNF451, CEP97, MPC2, CCL22, ERG28, MYDGF, ANKRD12, CALCRL, CD1A, CCNL2, ACOX1,
WASF3, NR1H2, BABAM2, CCT6A, CLEC4A, OXCT1, CBLL1, OGG1, ADAP1, ICAM3, EP300, IGHM, APOC4, BRCA2, ADH5, PPP1R9A, NR2C2, TMEM258, AGFG2, CACNA1F, CDO1, DTX3, GFPT1, MBNL2, PRB1

Down-regulated or lower (143):
ABCA6, ABHD2, ACSBG1, ACTG1, AGFG1, AGFG2, AHSG, AIF1, AIP, AKR1B1, ALDH3A2, ALG12, ALX3, AMACR, APBA1, APOC2, AQP1, ARF1, ARHGAP19, ARL6IP1, ATP11A, ATP2B1, ATP2C1, ATP5F1C, AURKA,
BAHCC1, BBIP1, BCLAF1, BHLHE40, CA4, CARMIL1, CASP1, CCDC15, CCDC93, CCR9, CD163, CDC14B, CDC40, CDC42EP2, CEP290, CEP41, CHMP1B, CHMP6, CHRNG, CLPTM1, COBLL1, COL4A6, COL6A1, COLGALT2, COMMD8,
CPOX, CSH1, CSRP2, CTTN, DDIT4, DDX31, DDX6, DHRS9, DICER1, DNAL4, DOC2B, DPP6, DPT, DRC4, DTNA, DYNC1I1, EDA, EIF2B3, EIF4E2, EIF6, EMP1, EPO, EXOSC4, EXTL3, FAM149B1,
FAM153A, FBXO9, FER1L4, FGF5, FKBP4, FOLR1, FOXO1, FTCD, FUBP3, G3BP1, GABRE, GABRQ, GABRR2, GAD1, GAPDH, GART, GFPT2, GMPPA, GNA11, GPR137, GRAMD4, GRM2, GTF3C2, GTSE1, GZMM,
H2BC8, HAVCR1, HDAC6, HLA-DRA, HNRNPAB, HS3ST1, HSPG2, HTATSF1, HUS1, IFNA2, IKBKB, IL20RA, IL4R, ITGA2B, JPT2, LAMP5, LINC00652, LPGAT1, LSM14A, MCM3, MRPL19, MSH6, MTCL1, NALF1, NIPSNAP1,
NOS3, NPC1, NPR2, NRIP3, PHKG2, PRPF18, RIGI, RXYLT1, SESN1, SH3BP5, SMNDC1, SPDL1, SPEN, TCERG1, TGFB2, TIMM9, TNIP1, URI1
